# BRD-A18725729_2-[(chloroacetyl)(4-chlorophenyl)amino]-N-cyclohexyl-2-(4-methoxyphenyl)acetamide_HT29_6.0_h_10.0_um

Organism: Homo sapiens
Source: Harmonizome dataset LINCS L1000 CMAP Signatures of Differentially Expressed Genes for Small Molecules
Set type: small molecule perturbation
Association: gene-small molecule associations by differential expression of gene following small molecule perturbation
Measurement: gene expression by L1000 assay

Increased expression (72):
1060P11.3, ACSL3, AKR1C1, AKR1C2, ANKRD12, ATF3, ATP2B1, BAG3, CD55, CDKN1A, CEMIP, CHMP1B, COCH, COMP, COQ10B, CTSL, CXCL8, DDIT3, DNAJB1, DNAJB9, DUSP5, EGR1, EGR3, EIF5A, FOSB,
FOSL1, FOXO3, GPRC5A, HBEGF, HERPUD1, HMOX1, HSPA1A, HSPA6, HSPA8, HSPH1, IER5, IGF1R, IGFBP7, IRS2, ISG20, JMJD6, JUN, KRT17, LDLR, LIMCH1, MAFF, MAP1LC3B, ME1, NEDD4L, NPC1,
NR4A2, NR4A3, PHLDA1, PIR, PLAUR, PLEC, PLPP3, PMAIP1, PPP1R15A, PTX3, RELB, RNMT, SAT1, SELENOP, SFN, SIK1, SLC2A3, SLC7A11, SMAD3, TNFRSF10B, TRIB1, UGDH

Decreased expression (27):
CCNF, MYB, MYC, CLC, GUCY1A1, APP, TPSB2, GATA2, RGS2, PAFAH1B1, S100A8, CA2, HOPX, EFEMP1, BMP4, TFPI2, CD200, HDC, TPSAB1, HPGD, DAPK1, RBP1, CPA3, SPINK1, CITED2,
PDLIM3, CEACAM6
